# BRD-K03642198_AY 9944_HCC515_24.0_h_10.0_um

Organism: Homo sapiens
Source: Harmonizome dataset LINCS L1000 CMAP Signatures of Differentially Expressed Genes for Small Molecules
Set type: small molecule perturbation
Association: gene-small molecule associations by differential expression of gene following small molecule perturbation
Measurement: gene expression by L1000 assay

Increased expression (48):
EMP1, NRGN, ATM, EIF1AY, NT5E, DSP, MSMO1, LPIN1, APLP2, FABP1, PCP4, DKK3, IGFBP2, ADAT1, DDC, ALDOC, IFITM1, SCGB1D2, OPTN, PIM1, SPINT2, ZNF91, 1060P11.3, IGFBP5, KLF6,
SERPINA1, ZSCAN18, FDFT1, RBMS1, MTSS1, GNL3L, MAN2A1, MME, ST14, APOA1, DARS1, KDM5D, PPP3CA, RPS4Y1, MDK, ADD3, TMT1A, PEG3, SLC27A3, FAM171A1, FOLR1, DDX3Y, SERPINI1

Decreased expression (25):
- CD58 (CD58 molecule)
- MTERF3 (mitochondrial transcription termination factor 3)
- NR2F2 (nuclear receptor subfamily 2 group F member 2)
- CHAC1 (ChaC glutathione specific gamma-glutamylcyclotransferase 1)
- CHSY1 (chondroitin sulfate synthase 1)
- POLE2 (DNA polymerase epsilon 2, accessory subunit)
- TMSB15A (thymosin beta 15A)
- NUSAP1 (nucleolar and spindle associated protein 1)
- NR4A2 (nuclear receptor subfamily 4 group A member 2)
- SORBS1 (sorbin and SH3 domain containing 1)
- WFS1 (wolframin ER transmembrane glycoprotein)
- SUPV3L1 (Suv3 like RNA helicase)
- SNX10 (sorting nexin 10)
- CDC42 (cell division cycle 42)
- HOXC6 (homeobox C6)
- FABP5 (fatty acid binding protein 5)
- PLAC8 (placenta associated 8)
- EIF5 (eukaryotic translation initiation factor 5)
- PTGS2 (prostaglandin-endoperoxide synthase 2)
- EAF2 (ELL associated factor 2)
- TBC1D9B (TBC1 domain family member 9B)
- TRIB2 (tribbles pseudokinase 2)
- NGRN (neugrin, neurite outgrowth associated)
- NR2F1 (nuclear receptor subfamily 2 group F member 1)
- SPAG7 (sperm associated antigen 7)
